Gene set: CPC006 PC3 24H-sb 225002-11.1
Species: Homo sapiens
Database: Enrichr library LINCS L1000 Chem Pert
Set type: genes differentially expressed after treatment with a drug or compound
Resource: https://clue.io/

Up-regulated or higher (47):
AAGAB, ACAD8, ANXA11, ATG12, BAZ2A, BCLAF1, BCR, BRD4, CAPN1, CASP1, CCKBR, CCL18, CEP104, CHRNA4, COL4A3, CTBP2, CTTN, EMC7, EPHX2, FAM234B, FTSJ1, GPR65, HOMER2, HROB, IQCH,
ITGB2, KCNC3, LDB3, LINC00574, LOX, LSM14A, OXCT1, PHKB, PLGRKT, PPID, PPP1R14B, PTBP2, RELB, RNF19A, RPN1, SGF29, SIKE1, STX1A, TJAP1, TSKU, UBQLN2, VIPAS39

Down-regulated or lower (70):
ABCA1 ADAMTS7 AGGF1 ALDOA ALOX12 AMDHD2 ANKRD12 ANO10 ARHGEF7 ASB4 ASS1 ATF1 ATF4 AURKA B3GALT1 BCL6 BNC2 CAB39 CALCRL CALR CD81 CEP97 CES3 CHRNA4 CLDN11
CLEC1B CLN3 CNOT4 COCH CRB1 CSGALNACT2 CYCS DDX3X DHX9 DLEC1 DRD1 DUSP3 EP300 EPHA3 ERAP1 ERO1A FERMT2 FOLH1 FZD1 GFPT1 GNAS HEMK1 HNRNPH3 IKBKE IQGAP1
JMJD7 KCND3 KRT31 LOC100170939 LSR MAPKAPK2 MBNL2 METTL4 MYL9 NOC2L REEP5 RPAP1 RUVBL1 SNRPD1 SYPL1 TM9SF3 TMEM267 TRAM2 TSPAN3 ZNF468
